Set: Supplemental, PMC6255809 (Tablesupplemental)
Species: Homo sapiens
Database: Enrichr library Table Mining of CRISPR Studies
Study: PMC6255809
Set type: hits from tables of published CRISPR screens

Genes (10):
DYRK1A HBG1 EMX1 NRL PRMT7 CCR5 DNMT1 CD34 RNF2 IL1B
